Gene list: CPC014 HEPG2 6H-a8674-10.0
Species: Homo sapiens
Database: Enrichr library LINCS L1000 Chem Pert
Set type: genes differentially expressed after treatment with a drug or compound
Resource: https://clue.io/

Up-regulated or higher (88):
CGREF1 GTF3C2 APMAP ARHGAP35 ENPP1 ATRX CLDN15 CD163 CHD8 DSN1 GABRB3 CEP72 UTP14A CDC40 CPNE6 CDC14B CCL25 DKK3 SLC14A2 COQ8A HEATR1 LIMCH1 C1QA RNGTT TMEM230
PRCP COLQ HNRNPUL2 HLA-DRA BAX ZWILCH HNRNPAB C11orf71 KIF5C CCDC59 DLGAP4 AKR1B1 NALF1 LAP3 DHRS12 TMCO1 AQP1 BCLAF1 HOMER2 CYP51A1 CH25H CEP131 TP53BP1 EPOR SH3BP5
ASMTL ESR1 GK2 FGF5 EIF1AX BMP10 CALU JPT2 ARIH1 FAM149B1 MAB21L1 HIGD2A HIGD1B CEP85 FGA ITGB3 ITGA5 ARHGAP33 CPN2 CA14 ATP2B1 AK2 NOSIP C1orf35 EN1
SLC5A6 ADAMTS7 DKFZP434A062 LOC644450 APBA1 SESN1 SMNDC1 DMWD NPRL3 DGAT1 ATXN10 ALG8 CARMIL1

Down-regulated or lower (76):
ACKR2, ACO2, ADA, ADAM18, AGGF1, AJAP1, ALDOA, ANK2, APRT, ASGR1, ATF4, ATP6V1D, CALCRL, CASP3, CASQ2, CCNC, CCND3, CD47, CD55, CDHR1, CEACAM5, CEP170, CHST3, CLEC1B, CLOCK,
CNOT8, CPM, CPNE1, CRK, CXCL2, DNAH3, DPM3, EGFR, EID1, EML3, FBXO38, FOXO4, HCK, HSPH1, IFI44L, IL16, ISL1, ITGA2B, LAMB4, LINC00588, MELK, NFIB, NMRK1, NMT1, NPBWR2,
NRP1, OPRM1, OXCT1, PHC1, PLSCR1, PMP22, PNLIPRP2, POLR1HASP, PRDM14, PRR5, RALA, RARB, SLC26A1, SNHG20, ST3GAL6, STAT3, TEX41, TMT1A, ZNF839, ZNF84, ZNRF4, ZP2, ZSCAN12, ZSCAN16, ZYX,
ZZEF1
